CPC006 HT29 6H-16-hydroxytriptolide-0.08
Homo sapiens, Enrichr library LINCS L1000 Chem Pert

Set type: genes differentially expressed after treatment with a drug or compound
Resource: https://clue.io/

Up-regulated or higher (22):
- ADCY9 (adenylate cyclase 9)
- AGRN (agrin)
- ANXA2P1 (annexin A2 pseudogene 1)
- ANXA2P2 (annexin A2 pseudogene 2)
- APOBEC3A (apolipoprotein B mRNA editing enzyme catalytic subunit 3A)
- APOBEC3B (apolipoprotein B mRNA editing enzyme catalytic subunit 3B)
- BBIP1 (BBSome interacting protein 1)
- CCL4 (C-C motif chemokine ligand 4)
- CCND2 (cyclin D2)
- CDK10 (cyclin dependent kinase 10)
- COPE (coat protein complex I subunit epsilon)
- CPSF7 (cleavage and polyadenylation specific factor 7)
- CYP1A2 (cytochrome P450 family 1 subfamily A member 2)
- ECEL1 (endothelin converting enzyme like 1)
- GUSBP11 (GUSB pseudogene 11)
- HTR5A (5-hydroxytryptamine receptor 5A)
- JMJD7 (jumonji domain containing 7)
- JUN (Jun proto-oncogene, AP-1 transcription factor subunit)
- RAD50 (RAD50 double strand break repair protein)
- TAF1A (TATA-box binding protein associated factor, RNA polymerase I subunit A)
- TCF12 (transcription factor 12)
- ZKSCAN4 (zinc finger with KRAB and SCAN domains 4)

Down-regulated or lower (47):
ALX3, AMDHD2, ANKRD10, AOX1, AQP8, ARHGAP25, ARID3B, ATG12, ATP2B3, ATP6V0E1, AURKA, BATF, CA4, CACNA1I, CACNB1, CASP3, CD47, CENPF, CREBBP, CTF1, CYLD, DAXX, DMAC2L, DNAJB4, DSG2,
EGFR, FAM149B1, FCER1G, FKBP4, FLOT1, GABRR2, GNL2, HCG4B, HDAC6, HLA-C, IFNA2, JADE2, KANSL1L, KLHL21, LIPA, MISP, PTK2B, RECK, SMNDC1, SPAG7, TMCO1, TRMT5
